Organism: Homo sapiens
Source: Harmonizome dataset Carcinogenome Chemical Perturbation Carcinogenicity Signatures
Set type: small molecule perturbation
Association: gene-small molecule perturbation associations by differential expression of gene following small molecule perturbation
Measurement: gene expression by L1000 assay

Increased expression (13):
HBA1, TXNRD1, IDE, WFS1, ST3GAL5, HBB, ABCB6, FIS1, HMOX1, IDH1, DNAJB2, CNRIP1, ETFB

Decreased expression (7):
KRT14, JMJD6, CTNND1, SCYL3, MXRA7, KRT20, TES

Gene set: CRCGN017_MCF10A.WT.HP_24H:J06
4-nitro-o-phenylenediamine 11.09 um perturbation at 24 h in MCF10A.WT.HP (Carcinogenome)
